Expression-Based Biomarkers Juvenile Jia GSE83415 1
Homo sapiens, Enrichr library RNAseq Automatic GEO Signatures Human

Study: GSE83415
Set type: genes differentially expressed between conditions of a GEO RNA-seq study

Up-regulated or higher (250):
SNRPD2, RPL10, RPLP1, DBI, ATP5MC3, VAMP8, RSL24D1, RPS12, LAMTOR5, RP11-641D5.1, NDUFB2, CUTA, SKP1, LDHB, FUNDC2, SNRPD1, RPL30, GTF2A2, UXT, RPL29, RBX1, RPL27A, RPS10, PFDN5, RPS14,
RPL18A, NDUFA12, RPS27, TMSB10, MYL12B, NDUFB1, RPL35, RPL23AP42, COX16, ABRACL, UQCR11, RPL36AL, RPL24, ATP6V1F, SRP14, NDUFA8, ATP5MC2, RNF7, RPL26, NEDD8, SF3B6, ATP5PO, RP11-572P18.1, SNRPD3, EIF1B,
RPL23A, TEX101, CKLF, CD52, SSBP1, TMEM256, RPL41, RPL32P29, HIKESHI, COX5B, RPL10A, BTF3, RPS24, RPL17, COX6A1, UQCRB, RPL35A, MAGOH, TOMM7, S100A6, NDUFB8, HSPE1, RPL34, NACA, B2M,
RPL32, UBA52, NDUFV2, UQCRH, AP000769.1, GMFG, ATP5MK, ATP5MJ, TMA7, DEGS2, TOMM5, NDUFA1, NOL7, METTL5, HSD17B10, RPS28P7, ATP5PF, BRK1, RPS20, TMSB4X, ORMDL2, C12orf57, SERF2, EIF3K, ELOB,
RPS19, UQCRQ, VAMP5, LRRC75A, ATP5ME, RP11-437B10.1, POLR2K, RPS8, RPS5, BLOC1S1, PSENEN, POLR2G, HINT1, RPL13A, CD3D, EEF1B2, RPS13, SNRPC, TOMM6, COPS9, OST4, SELENOH, SNRPE, RPS6, RPS25,
RPL18, RPL12, GABARAPL2, SNRPG, COX7A2, FAU, RPS21, NDUFB3, NDUFB9, COMMD6, NDUFS5, RPL37, POLE4, RPL15, POLR2F, MRPL54, TRBC1, COX4I1, EDF1, SAP18, SSR2, OCIAD2, DAD1, NDUFS6, FIS1,
MRPL33, SARNP, RPL7A, RPS29, ERP29, RPL22, UBB, PSMB1, RPL31, SUMO2, RPL6, MCMDC2, DNAJC19, RPL7, COXFA4, UQCR10, RBIS, PET100, RTRAF, RPS18, RPS16, STX8, TBCA, RPL23, RPL38,
PFDN2, NDUFA6, RPL5, CACYBP, NDUFA2, PFDN6, C19orf53, RPS15, COX6B1, PSMB7, CFAP68, RPL27, RPS7, EIF3H, EMP3, AC010970.2, RPS28, NRSN1, MRPL48, ATP5PD, RPS27A, CALM2, SMIM26, RPS15A, PLLP,
RPS27L, RPL19, ZNF460, ATP5MG, UBL5, ATP6V0E1, NDUFB11, PSMA2, PIN4, ATP5F1E, NDUFA3, TPT1, MYL12A, SLIRP, RPL39, COA3, MEA1, PCMT1, NDUFAF2, MYL6, ATP5MF, TRAPPC3, SNRPF, ARHGDIB, RPL11,
TIMM9, COX7C, NDUFC1, SOD1, RPL36, RPL36A, ATP6V1G1, RPS17, COX14, RPA3, ERH, SVBP, RPS3, RPS3A, HMGN3, RPL37A, SYF2, DPY30, COX17, CCDC12, ARPC3, COX6C, RPS11, RPS23, RPL21

Down-regulated or lower (250):
MLLT1 SMG7 TLN1 KLHL21 DHX38 ABCC10 EFCAB14 RP11-5A19.5 SPTAN1 PRKD2 ARHGAP1 PRRC2A RNF44 LTB4R SEC24C AGAP2 DOT1L TRIM56 LRIG1 PROSER1 SDF4 TTC22 SPOCK2 ANKIB1 ELMO2
POLR1A IRAK4 PARP4 MTA1 PPIL2 CAPN15 TNRC18 GTF3C1 SPATA13 TLNRD1 DHX16 SELENON SYNRG ATP8B2 ATP11C SMPD4 LTB4R2 SPATA2 MAGEE1 CYBC1 ICE1 CLUH MLLT6 TAF1C AP5B1
AGAP6 SLC35E2B POGZ PKD1 MYO9B BTBD2 DDX17 TYK2 SLC38A1 RASAL3 BRD4 SRRM2 FAM229A ZNF316 NUP50 FBRS ZBTB7A CIC WNK1 FLNA GGA3 MAP4 HECTD3 UBE2O NBEAL2
KHSRP REXO1 PAK2 CLASP1 MYH9 RINL HUWE1 NOTCH1 MEF2D WBP11 FAM120A FLII ZSWIM8 DENND4B SEPTIN8 PRRC2B PIP4K2B ATP13A1 USP24 TMC6 SELENOO PLEC ZMIZ2 NUP188 IRF2BPL
NUP210 MED23 MBD6 EML3 MARCHF6 ITGAL CICP14 FBRSL1 C6orf89 RELCH PIK3R5 MED15 PREP LRPPRC NIN FASN SCRIB ARFGAP1 ZNF696 SP1 KCNAB2 WIPF2 ARFGEF2 SCAP PHRF1
POM121C MIB2 ARID1A UBR5 POM121 MROH1 KLF2 TSC2 CHERP ASB16 INTS1 UBN1 NACC2 CCDC88B FAM53B PLXNA3 BCL9L NISCH MIEF1 BICRA ATXN2L MAP1S PTPN11 STK10 POLR2A
CYFIP2 MAU2 CORO7 CNNM3 FHIP2B NFATC2 TACC1 CCDC88C PXN STK11 CAMSAP1 GPR25 UNC13D ATP2A3 EDC4 EP400 HDAC10 SP2 MAN2B2 EPG5 ATR PITPNM1 SAMD4B KIF21B PLXNA1
CARMIL2 PKD1P6 WDR90 KCNA3 KLF13 WDR81 GBF1 SCAF1 FMNL1 CBX6 SACS SLC9A8 LLGL1 TUBGCP6 TMEM86B PCNX3 UPF1 BLTP2 UBQLN2 PRKX TRIP12 SBF1 RAVER1 MECP2 IQSEC1
VARS2 POLE DDX56 NDOR1 TMC8 SLMAP STAT5B RANBP2 MON1B GAK APC VPS26B ABHD2 ULK1 H6PD SON LTBP4 ABCA2 CORO7-PAM16 PRKAB2 EHBP1L1 AKAP13 SRF NUP214 SETX
SEC16A UBE3B CAD SLC25A22 ARHGAP33 NPIPB5 ASB1 IKZF1 NLRC3 MGAT5 SKI KMT2B SCAF4 PIEZO1 TMEM94 PRKDC DIAPH1 ANKRD52 RNPEPL1 TRBJ2-6 AP3D1 CLSTN3 PRPF8 GIGYF1 PIP5K1C
